Organism: Homo sapiens
Source: Enrichr library Disease Perturbations from GEO
Set type: genes differentially expressed in disease samples or models against controls
Resource: http://www.ncbi.nlm.nih.gov/geo/

Up-regulated or higher (348):
TIMP1 DHRS7C ANGPT2 GREB1 GNLY CRNDE UNC5CL MMP10 GBP1 PODXL LOC643733 LYPLAL1 CASP1 LRP4 PI3 MRAP2 SERPINB5 ASPN ISG15 LINC01480 IFFO2 LHFPL3-AS1 BLVRA AXDND1 PITX1
OR12D2 CLDN1 STAT6 CFB TMC5 REG4 GPX8 TPM2 FAP GSKIP STK31 AKR1C3 IFITM2 FZD3 CRABP2 BIRC3 APOB NPPC ABCC2 GEM MAB21L2 HLA-F KCNJ13 HBG1 LYST
CXCL3 RBP7 NABP1 CYP2C9 SLC66A3 ASRGL1 GALNT7 DUOX2 ZG16B PSMB9 SPNS2 NQO1 RPS28 ANXA6 LIMK1 DEFA3 KDM3A HS3ST1 TF SPARCL1 PPP1R3B CDH11 CASP4 FCRL5 PLAC8
TNC BTN3A3 ASGR1 PDPN SPAG8 AGT ELF5 DHRS2 NOS2 SACK1A CD3D RIGI EGFL7 LTBP1 ARSJ LAPTM4A ALB CLEC2B FOXQ1 GATM RAD51-AS1 EGLN3 PCDH17 SAMD10 DOK7
ABCA12 APP APOL1 CYP2A7P1 ZNF83 FGG CCL20 COL3A1 TLCD5 RNF103 POSTN LCN2 IGFBP2 METTL27 TBX1 PLEKHH2 SPARC GBP5 ANKRD37 MYEOV C12orf60 TMEM132A EPSTI1 L1TD1 SAT1
POU4F3 CPT1C ACKR3 DEFA6 DLGAP1-AS2 SLC16A3 RAB9A S100Z B9D1 SPON2 CNRIP1 ARMC12 IGFBP7 CXCL2 LOC389831 IFI16 LEF1 SOX6 FLRT3 JAKMIP1 CMTM1 AKR1C1 ITGA2 VSNL1 TNFSF10
CD69 IL18 CHRDL2 LDHA SPANXD SPANXA1 PFDN4 PSMB8 ART3 LHFPL3 TMED9 IFIT1 IL13RA2 PARP8 TMEM59 STX1A NCKAP1 NMI SGMS2 SLC9A3-OT1 TDRP CPS1 ACSS3 TLR3 TRIM22
COL1A1 SOBP LEPROT A1BG-AS1 MIAT NR2F1 PKD1L1-AS1 ZNF345 KLK12 DAPP1 SAMD9L CYP2C18 C9orf43 KRT12 ACVR1 PLAU ATOH1 ZNG1F CGRRF1 C4BPB CCNO HKDC1 ALDOB ANO1 CCDC170
MMP1 CD177 SYTL1 SERTAD4-AS1 CARHSP1 CARD6 IGHG4 LY6K AGAP11 GBP3 C4BPA GRAPL ARHGAP4 MDK RTP4 IFT25 NUDT11 S100A11 GPC3 BACE2 IL7 ADD2 PTGES SPCS1 SELENOP
PGLYRP2 LACTB2 DPP3 UBD GREM1 IL27 MMP3 MSX1 MIR4435-2HG AHSG FLVCR1-DT IFIT2 IDO1 LYPD5 HOXB6 PGM1 FGD6 CCL11 GIMAP2 MAP9 AMOTL2 PLAAT4 CXCL1 ANGPTL4 IFITM1
SGPP2 PSPH AGPAT4-IT1 CSRP2 TGFBI GLI1 LYRM2 ADGRF1 DNAJC7 RCAN1 TRBV5-4 GAGE3 PFDN6 RGCC PAQR9 CXCR4 KRT6B FAM241A PLA2G2A SLAMF7 CARD16 CTAGE1 TBX15 CASP5 ITM2B
SNHG12 PCDH20 SLC2A1 S100A2 ZFAND2A MFAP4 AHSA2P TYRP1 AEBP1 RFK RPS4Y1 RGS1 SAMD9 TFF1 HTRA1 SAMHD1 ZC3H12A GBP4 TCTN1 AGPAT4 COL12A1 OLFM4 CIBAR1 NPTX2 VHRT
TRO PDGFRL ANXA2R LINC00963 LRRC4B GSTT2 REG1A TFPI2 CFI RWDD2A TMEM158 HLA-G IRAG1 PCED1B CCDC144BP FKBP10 MMP7 POLI PEPD GTSF1 ADM CD55 FCN2 PRAME TCIM
IL20RA ITLN2 CXCL8 REG3A CHI3L1 IER3 PABIR3 LMNB1 SPTSSB COL1A2 ADCY4 RSPO3 IFIT3 CALHM6 TRPA1 C11orf96 PIK3R3 FABP6 PRUNE2 MTCL1 TAF1D MED31 AFDN-DT

Down-regulated or lower (252):
AACS, ABLIM2, ABR, ACAT1, ACAT2, ACO2, ACSF2, ADAMDEC1, ADAP1, ADH1C, ADIRF, AIFM3, AK4, ALYREF, ANO5, ANP32D, APH1A, APOBR, ARHGAP15, ARHGAP36, ARNT, ASPG, ATP2B1, ATP6V0A4, ATPAF1,
AVPI1, BCAT2, BICRAL, BIRC5, BRD4, BRI3BP, BRINP3-DT, C1orf115, CA1, CABP7, CAPN13, CARMN, CCDC66, CCND2, CD86, CDCA5, CDH17, CDX2, CELA2A, CHRNA3, CKB, CLDN23, CLEC10A, CLIC4, COPG2,
COXFA4L3, CPA6, CPE, CPEB3, CRACDL, CTAGE15, DACT2, DENND2A, DIO3OS, DISP2, DLX2, DNAJC11, DPP10-AS1, EBP, ECHDC3, ECSIT, EFL1, EGR3, EHF, EPHB3, ERAP1, ERH, ETHE1, FABP1, FABP5,
FAM151A, FAM216B, FAR2P2, FAT2, FGFBP1, FMN2, FRYL, FTCDNL1, G3BP1, GAL3ST1, GAS6, GATD3, GCNT2, GDPD2, GHR, GLDN, GLIPR2, GRPEL1, GSTA1, GSTA2, GSTA5, GUSBP1, H1-5, H3C14, HACD3,
HAPLN1, HCFC1, HDGFL3, HDHD5, HLA-DPB1, HMGCS1, HOXA11-AS, HOXA5, HOXB13, HSPB3, IGF2R, IL6R, IMPA2, INPP5A, INSL5, IPO7, IRX5, JCHAIN, KANK4, KCNJ12, KIF18B, KIF22, KLHL14, KRABD1, KRT83,
KRT8P41, LCE2D, LGALS2, LIN28A, LIN28B, LIN7A, LINC00543, LINC01120, LINC01560, LINC03156, LOC100131541, LOC100272216, LRRC2, LRRC47, LUZP2, MAP10, MAPDA, MARS2, MCOLN2, MED19, MEST, MFSD6L, MGAT4B, MGAT5B, MGC70870,
MLEC, MNX1-AS1, MOCS1, MRPL41, MRPS7, MST1, MT1M, NANOG, NBEAL1, NBPF14, NCAM2, NECAB1, NMNAT3, NOTCH1, NUBPL, OCA2, OCLN, OGDHL, OSBP, PAX8-AS1, PDZD8, PLCB3, PNLIPRP2, PPM1F, PPM1G,
PPP1R14A, PPP6R1, PRAC1, PRADC1, PRDX2, PRINS, PRKX, PRMT6, PRPS2, PSMD2, PTGS1, RAB8A, RAP1GAP, RBM22, RBM47, RNF150, RNF186, RPL39L, SALL1, SAPCD2, SASS6, SCOC-AS1, SDHAP2, SDSL, SELENBP1,
SERF1A, SESTD1, SH3D19, SLC10A2, SLC20A1, SLC22A5, SLC23A1, SLC25A41, SLC39A7, SLC45A4, SLC51B, SMARCA4, SMOC1, SNHG5, SPINK5, SPMIP6, SPTBN1, SREBF1, SST, STK25, SURF6, SYCP2L, TAS2R50, TBC1D31, TBL1Y,
TBX2, TFCP2L1, TMEM141, TMEM238L, TMEM98, TPO, TSPAN15, TTF2, TUBAL3, TUSC1, UGT2A3, UGT2B10, UGT2B11, UGT2B15, UGT2B17, UNC5B, UQCRC1, UQCRQ, VPS18, VTI1A, XIST, ZC3H7B, ZCCHC13, ZDHHC11, ZNF124,
ZNF704, ZNF787

Gene list: ulcerative colitis DOID-8577 human GSE11223 sample 589
Study: GSE11223
